# CPC008 HCC515 6H-ncgc00182390-01-10.0

Organism: Homo sapiens
Source: Enrichr library LINCS L1000 Chem Pert
Set type: genes differentially expressed after treatment with a drug or compound
Resource: https://clue.io/

Up-regulated or higher (65):
AASS, ADCY2, ALDOB, ALG8, AMT, AMZ2, APOE, ARL6IP1, ASRGL1, BBS4, BCLAF1, BSPRY, CAPZA2, CD81, CDC40, CDH3, CDHR1, CENPC, CENPN, CEP97, CLN3, CNTN1, CPD, DICER1, DNAI2,
DVL1, EP300, ERGIC3, ERLIN1, FAM149B1, FOXC2, GPR22, HEBP1, HNF4A, HSP90B1, HSPH1, HYMAI, IGHM, IMPG1, IRS4, KANSL1L, KCNMA1, KHSRP, KIRREL1, LAP3, LDB3, LMO4, LYRM1, MELK, NR0B2,
NREP, NRG1, NSUN5P1, PHGDH, POLD4, PON1, PTK2B, SH3BP5, SMC1A, SYNGR3, SZRD1, TANK, TMEM258, UTP14A, ZNF586

Down-regulated or lower (77):
- ACAA2 (acetyl-CoA acyltransferase 2)
- ACRV1 (acrosomal vesicle protein 1)
- ADAMTS7 (ADAM metallopeptidase with thrombospondin type 1 motif 7)
- AKR1C1 (aldo-keto reductase family 1 member C1)
- ALDH7A1 (aldehyde dehydrogenase 7 family member A1)
- ANAPC5 (anaphase promoting complex subunit 5)
- AOAH (acyloxyacyl hydrolase)
- API5 (apoptosis inhibitor 5)
- ASGR2 (asialoglycoprotein receptor 2)
- ASMT (acetylserotonin O-methyltransferase)
- ATP9A (ATPase phospholipid transporting 9A)
- ATXN1 (ataxin 1)
- AURKA (aurora kinase A)
- BAIAP2 (BAR/IMD domain containing adaptor protein 2)
- BCL7A (BAF chromatin remodeling complex subunit BCL7A)
- BLMH (bleomycin hydrolase)
- BLNK (B cell linker)
- BLOC1S1 (biogenesis of lysosomal organelles complex 1 subunit 1)
- BMAL1 (basic helix-loop-helix ARNT like 1)
- CACNA1I (calcium voltage-gated channel subunit alpha1 I)
- CACNB1 (calcium voltage-gated channel auxiliary subunit beta 1)
- CAPNS1 (calpain small subunit 1)
- CAPRIN1 (cell cycle associated protein 1)
- CASP10 (caspase 10)
- CASP6 (caspase 6)
- CDC42BPA (CDC42 binding protein kinase alpha)
- CLN3 (CLN3 lysosomal/endosomal transmembrane protein, battenin)
- CMPK1 (cytidine/uridine monophosphate kinase 1)
- CNOT4 (CCR4-NOT transcription complex subunit 4)
- COPE (coat protein complex I subunit epsilon)
- COPZ1 (coat protein complex I subunit zeta 1)
- CPNE3 (copine 3)
- CTSE (cathepsin E)
- DENR (density regulated re-initiation and release factor)
- DGCR6L (DiGeorge syndrome critical region gene 6 like)
- DLGAP1 (DLG associated protein 1)
- DNAH3 (dynein axonemal heavy chain 3)
- DPT (dermatopontin)
- DTNA (dystrobrevin alpha)
- DTX2 (deltex E3 ubiquitin ligase 2)
- EHD2 (EH domain containing 2)
- EPB41L1 (erythrocyte membrane protein band 4.1 like 1)
- ETF1 (eukaryotic translation termination factor 1)
- EYA2 (EYA transcriptional coactivator and phosphatase 2)
- FGA (fibrinogen alpha chain)
- GAR1 (GAR1 ribonucleoprotein)
- GFPT1 (glutamine--fructose-6-phosphate transaminase 1)
- GPD2 (glycerol-3-phosphate dehydrogenase 2)
- GTF2E2 (general transcription factor IIE subunit 2)
- H2BC8 (H2B clustered histone 8)
- HESX1 (HESX homeobox 1)
- HOXA6 (homeobox A6)
- HPCAL4 (hippocalcin like 4)
- IL1R1 (interleukin 1 receptor type 1)
- KIAA0509
- L1CAM (L1 cell adhesion molecule)
- LHCGR (luteinizing hormone/choriogonadotropin receptor)
- LINC00574 (long independently transcribed non-coding RNA 574)
- MTCL1 (microtubule crosslinking factor 1)
- NRSN2 (neurensin 2)
- NRTN (neurturin)
- NUMA1 (nuclear mitotic apparatus protein 1)
- OTUB1 (OTU deubiquitinase, ubiquitin aldehyde binding 1)
- P2RY14 (purinergic receptor P2Y14)
- P2RY2 (purinergic receptor P2Y2)
- PCM1 (pericentriolar material 1)
- PHKB (phosphorylase kinase regulatory subunit beta)
- PLXND1 (plexin D1)
- PPID (peptidylprolyl isomerase D)
- PTPN13 (protein tyrosine phosphatase non-receptor type 13)
- RADX (RPA1 related single stranded DNA binding protein, X-linked)
- RBCK1 (RANBP2-type and C3HC4-type zinc finger containing 1)
- RETREG2 (reticulophagy regulator family member 2)
- RRN3 (RNA polymerase I transcription factor RRN3)
- SGF29 (SAGA complex associated factor 29)
- SPAG7 (sperm associated antigen 7)
- TEAD3 (TEA domain transcription factor 3)
